BRD-K50976856
Homo sapiens, Harmonizome dataset LINCS L1000 CMAP Chemical Perturbation Consensus Signatures

Set type: small molecule perturbation
Association: gene-small molecule associations by differential expression of gene following small molecule perturbation
Measurement: gene expression by L1000 assay

Increased expression (232):
PWP1, LBR, SLC6A4, SOX18, PACSIN3, LGSN, FSCN2, SRCAP, MSLN, MAP2, GABRA2, NDUFA6, PEX26, RLN1, PIGL, H2AC8, CDH10, SP110, HOXD9, DRD2, S1PR5, TRAPPC3, HADHA, FGF3, KNOP1,
ERVMER34-1, EMD, ETS1, LGALS3, METTL9, SLC6A14, DEPDC1B, GGCT, RGS20, GPR88, SMS, NFIB, TWF2, TNFRSF12A, ZNF768, RBMX2, METRN, SENP7, DHRS2, RYR3, UBA3, FJX1, CDK17, TMEM134, LRRC49,
NIT2, AAGAB, ANTKMT, WIF1, RTCB, GRK1, FGF18, TNFAIP2, CCDC47, DDX10, TSKS, CCNJL, NPPC, TBX4, ZNF711, R3HCC1L, TMEM62, FBXW4P1, CARHSP1, OR1E1, RAB40A, CLUL1, GSTT2, RAB40AL, HIGD1A,
ATXN7L1, SLC39A1, QTRT2, PSMA2, GNG10, FAM111A, MC3R, HTR4, SLC49A3, GCM1, PDE10A, YPEL1, RGS12, TXNRD3, SMAD2, RNF170, RAB9BP1, ZNF613, TREX2, NECAB3, FBXO22, IGF2BP3, ORC5, OGN, ZNF785,
HGFAC, QPCTL, MAK, PPP1R37, NDE1, OR3A3, CBX3, MCMBP, REXO5, ZNF205-AS1, PHF20, GNLY, DNAJC15, KLHL22, PDLIM2, BPESC1, PRKAG1, NIPSNAP2, RLN2, PLCB1, CDR1, CNDP2, LIM2, PTGS2, LACTB2,
XPA, KLF3-AS1, TUSC3, TMEM165, PON2, XCR1, MPIG6B, MTIF2, TP53TG1, BMP5, TMEM106B, SEPTIN10, DMAC2L, RHOBTB2, THAP9, GSC2, NBL1, SOHLH2, ZNF200, ZNF354A, FAM186A, MPG, SLC4A8, FNTA, MRPL24,
WDR76, GNAT1, OR7A17, C1GALT1C1, CEP63, TRAIP, CASP1, TNP2, LSR, MMP14, ZBTB33, SECTM1, COQ2, HYAL2, COA1, GOLGA6A, COL9A1, RHOC, ABCD2, MAGEC2, POLE2, JPH2, GPR157, HAUS7, SHH,
UQCRC2, ADO, NEUROG3, CCIN, PDE4D, PIWIL1, AFDN-DT, PRLH, CYTH3, AVPR2, ALDH1A2, ZNF593, PPP4R4, CDC45, OLAH, IFNW1, FAM149B1, OR11A1, IRF2, ITPKA, KIFC3, LRRC20, STEEP1, TTC19, PSPN,
QTGAL, EFNB3, CFAP43, EOLA2, PHLDA1, RCC1, ZDHHC8BP, AANAT, ZSCAN16, CRYBB2P1, SEC22A, AP3S2, UTRN, ZNF667, ZMYM1, GNGT1, TMEM186, MTNAP1, PLA2G12A, ZNF771, CCR8, FGF20, ZSCAN2, MAGEA1, FIS1,
SULT1E1, ACOT9, NAMPT, MED31, S1PR4, H4C7, TMEM100

Decreased expression (207):
TSC1, GYS1, IRAG2, ZNF335, MAP1A, PCF11, SATB1, CD74, SLC17A9, SLC43A1, FAM193B, TG, TLN2, ARMCX1, MILR1, MLEC, PLA2G4C, NFE2L1, SRPRB, CDK14, FCHSD2, WAS, SCUBE3, CA2, PRRC2B,
NISCH, TBC1D13, NCSTN, RBM14, PRB4, PRCC, RPS11, ATP1A1, PMPCA, TYW1, HDAC6, HPX, ZNF574, TTC3, SF3B2, BBS1, VPS52, OR52A1, NFKB1, NKRF, S100A7, CD27, CNGB3, SNHG14, PRTN3,
IRF8, ABCA1, ILF3, COL4A1, GPI, LASP1, STMN2, PRAMEF10, BAZ1B, CFHR2, PLPBP, CLIP3, BST1, IL1RAPL2, PPP2CB, DEPTOR, ATF7IP, SEL1L3, NUCLEOLIN, MEN1, DENND1C, RELA, PIP4K2B, PRKCD, BCKDHA,
CLCNKB, AKAP9, USF2, GTF2E2, SERPINH1, PPP6R3, VSNL1, UXT, FBXL2, CHST4, APOA2, CTSG, PRB1, CSTF2, CNNM2, TNFSF18, GNAO1, DHRS3, RAPGEFL1, SAA4, SNTB1, SV2A, LINC01963, SYT2, CCL17,
TPCN1, RAB6B, AGT, CPSF4, UBE2Q1, SLC4A1, SSB, ZNF331, DMAC2, BHMT, PPME1, TP53BP2, ZNF384, MYBL2, HSPB1, CLK3, KRT16, CRELD1, SPRR2B, TCTN2, PEX6, HNRNPL, DAPK2, TADA3, SERPINB10,
HIVEP3, HAUS5, CREB3L1, EDA2R, NUDT3, CNN1, S100A9, HIGD2A, PARP1, KAT7, RPS20, EIF3K, NADSYN1, FOCAD, FTL, TBCB, GIT2, GPSM3, PSMC4, SPRR1A, GCN1, CAPN1, ALDH1A1, APBB1IP, LRRC59,
STIP1, PTPN7, CDKN1A, DTX4, HECTD3, KIDINS220, DALRD3, DDX24, BRPF1, FBRS, CD5L, LOC730101, LCN2, NUP62, CCL19, RBM15B, CLCA2, GLI3, ART1, JUP, HTRA1, PBX3, RAF1, AKAP6, KIFAP3,
ASCL3, MTMR14, DDR2, ATP2A2, C5, POU2AF1, CAND2, CLSTN1, OR7A5, GLG1, ACKR5, SENP6, SMG5, PJA1, GPBP1L1, CEACAM6, SERPINB3, PEF1, HIPK1, HSPH1, PZP, KLF12, SPRR1B, KRT24, DGKD,
CSTA, RGS13, ILRUN, KIT, EYA3, RGS16, ADH1C
